Silenced gene: ZDHHC6
Species: Homo sapiens
Database: CM4AI KOLF21J CRISPRi Gene Perturbation Atlas, Harmonizome

Up-regulated genes (274):
ABCA4 ABCC3 ABCG8 ABRA ACOX2 ADAM21 ADCY4 AHCYL1 AK8 ALDH1L1 AOC3 ARHGAP30 ARHGAP36 ARHGEF7 ARID1B ARL5C ASCL1 ASCL5 BCO1 BEND3 BHLHA9 BHLHE40 BIN2 BRINP3 BTG4
CALR3 CALY CAPN9 CCDC116 CCDC170 CD300A CD6 CERKL CES2 CFAP126 CFHR3 CHRM4 CHRNA6 CIB3 CLCNKB CLDN22 CLRN1 CMTM5 COG5 COL21A1 CPLX1 CPO CREB3L3 CSRP3 CTRB1
CYP4Z1 DCAF4L1 DEFB131B DIO1 DLL4 DMTN DNAJB8 DNAJC22 DNASE2B DPP3 DRD3 EBF2 EDAR EIF3K ELOVL3 ENDOV ENOX1 EPHA5 EPHX2 ERVV-2 ESPNL ESRP2 ETV7 EXOC3L1 EXTL1
FADS6 FAM168A FAM216B FAM219A FBXO16 FCN3 FDXACB1 FGF16 FITM1 FMO1 FNDC1 FNDC8 FOXM1 FYB2 GARIN1A GDF7 GDNF GIPC3 GNB3 GNG4 GPR85 GRAP GRIK5 GUCA1B GUCY1A1
GUCY2D GYPB GYS2 H3-5 HBS1L HBZ HCRT HKDC1 HLA-DPA1 HLX HS1BP3 HSD17B2 HSD3B7 HTR6 ICAM5 IGF1R IL7R INHBC IQCK ISL1 ITGBL1 ITIH4 JAML KAZALD1 KIAA1549
KLC4 LBHD1 LDHD LIPH LRRC15 LY6K LZTS2 MAPK11 MBOAT4 MDFIC MFAP4 MKI67 MLANA MORC1 MPP4 MS4A3 MS4A6E MUCL1 MXD4 NAT16 NELL1 NEO1 NFAM1 NOX3 NPFF
NPIPB8 NPR3 NRN1 NUP214 NYX OPLAH OR2A42 OR2B6 OR52N2 OR56B4 OR5B12 P2RY13 PCDHA10 PCDHAC2 PDZK1IP1 PELO PGR PHACTR1 PHC1 PITX2 PLA2G2F PLA2G4D PLAAT4 PLCD4 PNLDC1
PNMA5 PODN POM121L2 PPIL2 PRDM9 PRF1 PRL PRND PRORP PRRT1B PRSS50 PRSS54 PTCRA PTGER1 PTH2 PTPRQ RAMP3 RAPGEF6 RBM6 RBPMS REN RFPL2 RGPD4 RHOJ RIIAD1
RNF39 RPL3L RSPH4A SAMD15 SCRT1 SERPINA5 SERPINB7 SERPINE1 SEZ6L SH3TC2 SIK1 SLA SLC10A6 SLC16A5 SLC17A8 SLC22A8 SLC23A2 SLC35D3 SLC39A12 SLC39A5 SLC6A2 SLC7A4 SMIM38 SMPD3 SMTNL2
SOX15 SPAG6 SPATA22 SPATA31H1 SPATC1 SPDYC SSTR3 ST6GALNAC1 STX4 SUN3 TAS2R19 TAS2R46 TBC1D10C TDRD6 TERF2 TEX48 TMEM52B TMPRSS15 TMPRSS4 TNFRSF19 TOP3A TPPP2 TUBB1 TXNDC8 UBE2L5
UCP3 VAV1 VAV2 VCX3B VEZT VWA5B2 VWA7 WFDC1 WNT7B WNT9B WSCD2 ZBTB8A ZDHHC15 ZNF100 ZNF24 ZNF266 ZNF395 ZNF449 ZNF524 ZNF534 ZNF667 ZNF737 ZPBP ZXDC
